Organism: Homo sapiens
Source: Enrichr library LINCS L1000 Chem Pert Consensus Sigs
Set type: genes differentially expressed after treatment with a drug or compound
Resource: https://maayanlab.cloud/sigcom-lincs/#/Download

Up-regulated or higher (248):
BNC2, IFIH1, MATN2, SPAG16, MX2, PSMB8, MARCKS, SLC2A10, NFKB2, LAMP5, AHNAK2, CEBPA, RAP2A, L1TD1, EGFL6, PRUNE2, PROM1, CPNE1, ADIRF, BICD1, IFIT1, SCAF4, TLR4, SP100, NMRK1,
ZIC1, AKR7A2, C2CD5, IRAK1, FEZ1, CRISP3, SMAD3, PKP2, CFAP298, PRTN3, ASAP2, MRPS16, PARP12, MFAP2, TBC1D8B, IFITM1, TFF1, IFI35, CYP2J2, CRABP2, TAGLN, POU2AF1, CYP1A1, FBN2, IFI44,
MGP, CUTA, IMPACT, CA12, HERC5, MLPH, TIMM17B, OAS1, RHBDF2, MAGED2, KCNJ15, ANXA6, OXA1L, ARL3, TMEM45A, LRRC17, ACTA2, CAD, TNFSF10, IFITM2, POSTN, SCG5, BGN, ABCA1, MPO,
PNMA2, TRIM8, TPPP3, PLSCR1, HEY1, VGLL4, DDX60, IFI6, DZIP1, BCAS1, SPRY2, CDC25B, PPOX, CEMIP, UBE2E3, MSLN, DIPK1A, BBOX1, FABP4, ISG15, HSD11B2, NEBL, CASP2, SPARC, SOBP,
PYCARD, PEG10, RETREG2, CALB1, STON1, POGLUT2, EIF5, MX1, PLCB1, RBM34, AQP3, ACTG2, INAVA, TFF3, FCGBP, COG7, IGFBP4, UBE3B, CCN2, SMC6, CD36, PHLDA1, TP53, ADD3, RSAD2,
YEATS4, NR1D2, SP110, PGLS, ZNF551, CXCL12, WIPI1, LYZ, CYP4B1, PALMD, HOXC4, TP53I3, COL1A2, EFHC1, SDC1, NR2F6, MAGED1, CCDC170, ALDH3B2, AGTR1, CREB3L1, SLC4A4, GMDS, PXMP2, SCAND1,
ADAM12, BHLHE41, MUC5AC, PYROXD1, ASXL2, CDCA4, RGS4, ADGRL2, NIP7, NUBPL, ZFPM2, DACH1, IFI44L, SNAI2, TGIF2, ERAP2, BCL3, MNAT1, NAP1L3, ADIPOQ, TPBG, ZNF160, ACKR3, NFATC3, SCD5,
ASCL1, STATH, ZBTB20, LGR5, CANT1, PLK1, PRR4, FRZB, HERC6, AUTS2, FBXO11, KLF9, IDH2, PBX1, ERBB4, LAMA4, THBS1, FZD10, SLITRK5, CHRDL1, BTG1, ZNF83, SPINK4, BEX1, BARD1,
ZHX2, LYPD1, PTPRZ1, ALDH3A2, EIF4E2, TNS3, HPCAL1, SOX11, NUPR1, PTGER2, PDZRN3, GFRA1, KLF5, NPIPB3, NFKBIA, EMX2, LAMP3, CACNA2D2, ACAT2, ZNF423, CDC42EP3, ID4, SH3YL1, STAP2, ABAT,
ADAMTS3, OAS2, OAS3, CDH6, STK10, FNDC3B, MUC2, ZNF224, ROBO1, RET, PTPRN2, CXCL14, GALNT6, NKG7, POLR2I, MSMB, OASL, SIX1, AOPEP, PAN2, SPATS2L, DEFA5, USP18

Down-regulated or lower (247):
PF4, GAL, SELL, MAP3K5, A2M, RDX, NR0B1, CST3, KRT17, CAV2, EDEM1, SHTN1, ACTN2, ISCA1, ITM2A, CKMT2, FADS1, HHEX, PARVB, NUP50, PPP1R1A, PSAP, RAB7A, ACAD8, CGA,
GLUL, IL32, BAG3, BEX4, EEF1A2, CD84, HLA-DPB1, TRAPPC3, FASTKD3, SNX10, CD40, MOCOS, TTR, CDA, COL4A5, TCEAL9, GSTP1, PBXIP1, DEGS1, CLTB, HTATIP2, IRS2, SULT1C2, RAD23B, AKR1B1,
NDFIP1, MET, COL15A1, PLOD2, CAV1, FTH1, SPINK2, AIM2, ACTB, AREG, BASP1, CHORDC1, CENPU, TBC1D4, SERPINE2, DNAJB1, SOD2, PLEKHO2, ACSL3, FUCA1, SEMA4D, SCML1, MALL, LAMB3, SFN,
CDCP1, LCP1, APOBEC3B, NCAPD3, PMP22, APOC1, MS4A6A, PTGDS, GLA, CALCOCO2, VCL, ASNS, ME2, CKS2, FAM3C, ICAM1, ARHGAP17, MAP7, NFIC, CITED1, NDRG1, CKB, OPN3, RHOF, UBB,
SLC43A3, NPC2, SCPEP1, GALNT7, VAMP7, SVIL, APOB, CST6, MCOLN1, EMP3, PAEP, CD38, HSPA8, KCNMB1, SDC3, FHIT, P2RY14, DNAJC6, PLAU, SORD, CASK, FKBP5, RTN3, EIF5A, IDO1,
PRAME, FBXO28, ZNF589, ADCY1, MPZL2, ITPR1, IPO13, CD2, SERINC1, SLC4A3, GNA11, GPX3, PACSIN2, PTP4A1, GALNT2, PLTP, C3, UBE4A, TP53BP2, CD52, HMOX1, CPM, PMEPA1, HSPA6, CXCL10,
CXCL13, MITF, AP1S2, SERPING1, UQCRQ, NXF1, IL7R, PRSS21, MAOB, ME1, FADS3, MED17, ALB, HACD1, ZBTB18, FNBP1, MTUS1, KCTD5, PCDH17, SC5D, CLU, TMEM158, GABBR1, PELO, CAMK2N1,
NVL, EPHA3, ZBTB16, ATP6V1D, SERPINF1, RAC2, TPST2, RNASE6, MT1M, LTF, TRIP6, IDH3A, NPTXR, DNAJC12, ABCC4, LTBP3, PRKAR2B, ELOVL5, PTN, NPY, GULP1, CAPG, IL18, NRGN, CCL18,
DNAJA1, CXCL9, TES, BNIP3, MMP12, PIEZO1, ITGAE, APLP2, RAMP1, HSPB7, HSPH1, STK17A, BAG2, CD99, AGT, CLIC2, ITIH3, WFDC1, MAPT, CHAC1, HSP90AB1, HSPA1A, MKNK1, ATP6V0C, SLC7A11,
DEPTOR, GPRC5A, FASTKD5, TLE2, SMCO4, COX7A1, GLRX, MDFIC, CAPZA2, PEA15, LDHB, MLXIP, GSDME, HOXB13, AHSG, APOH, PHLDA2, PLD3, CNIH4, NINJ2, G3BP1, APOD

Gene list: Meclocycline
